Organism: Homo sapiens
Source: CM4AI KOLF21J CRISPRi Gene Perturbation Atlas, Harmonizome

Up-regulated genes (195):
ACBD6, ACCS, ACY3, ADRA1B, ADRB1, AGAP2, APOBEC1, APOBEC4, APOL3, AQP8, ARL13B, ASZ1, ATP5MGL, BATF2, BIRC3, BIRC7, BMP5, BNC1, BSND, C10orf67, C10orf90, C9orf57, CA5A, CABP7, CARD16,
CCL18, CD274, CD300A, CD86, CDC20B, CDSN, CEACAM5, CEP295NL, CER1, CES4A, CFAP99, CIB3, CIMAP1B, CIMAP1D, CLDN19, CLEC19A, CLEC4D, CLPTM1L, CLRN2, CNTF, CPA3, CPHXL, CRHBP, CXCR2, CYP4F3,
DLX5, DMRT1, DMRT2, DNASE1L2, DSG1, DSG3, EBF2, EFCAB3, EIF3D, EPHA5, EPPIN, F2RL2, FABP12, FATE1, FBXO33, FBXO39, FGF10, FGF13, FRMD7, GALR2, GATA1, GBX1, GIMAP4, GJB1, GOLGA6L10,
GPD1, GPR62, GPR85, GPRC5D, GSTT4, GUCY1A1, H4C14, HAL, HCRTR2, HHEX, HLF, HSPB7, IFI6, IFNE, IL12A, IL1A, IRF8, ITGA8, JAML, KAZALD1, KCNJ1, KCNK15, KCNK7, KLHDC1, KMT2C,
KNG1, KRT15, LAMP3, LAMP5, LCN15, LCNL1, LCT, LIMS3, LMO1, LOC122319696, LRIT3, LRRN4CL, LYVE1, MAGEB17, MAP2K3, MAPK11, MMP20, MS4A18, MUC1, MYL7, NAA30, NDST4, NIT2, NR1H4, NUTM2D,
OLFML1, OR10H1, OR52A5, OXER1, OXGR1, PAGE4, PALMD, PARM1, PATE1, PCDHA3, PCDHA7, PCDHB10, PCDHB11, PCDHGA9, PCP2, PDE6C, PDF, PHC2, PLA2G2A, PLAAT2, PLEKHS1, PNLIPRP2, PODNL1, POU3F2, RAB2B,
RAET1E, RAMAC, RGS4, RNASE6, RNF113B, RNF224, SASH3, SCN3A, SH2D1B, SLC24A5, SLC26A8, SLC38A2, SLC6A13, SLC6A4, SMIM31, SNAP47, SOSTDC1, SP5, SPACA5, SPATA31C2, SPATC1, SPINK6, SRP9, ST6GALNAC1, STEAP4,
STRA8, STRIP1, STX11, SYN2, TAFA3, TAS2R50, TCF21, TFEC, THAP3, TMEM132E, TNFRSF19, TNR, TPTE, TREX2, VWC2, WIF1, ZAR1, ZNF224, ZNF575, ZNF705D

Silenced gene: ZNF750
